Gene set: Adiphenine
Species: Homo sapiens
Database: Enrichr library LINCS L1000 Chem Pert Consensus Sigs
Set type: genes differentially expressed after treatment with a drug or compound
Resource: https://maayanlab.cloud/sigcom-lincs/#/Download

Up-regulated or higher (247):
SCRG1, ERG, LRP4, MYB, RND3, MBD2, PCLAF, KIF2A, EEF1A2, VCAN, PSD3, SPARCL1, CDCP1, SATB2, ADAT1, ADIRF, CD200, KRT23, KLF2, NDFIP1, SCG5, SEMA5A, MTCL1, LMO2, NAB1,
KLHL2, CBX1, F12, PIK3C2B, PFKP, PDE8B, ARHGDIB, PBLD, MCM5, CA2, MFAP3L, MCUB, KANK1, HSPA2, SORBS1, RUNX1, HSD17B6, FHL2, UNG, TUFT1, PRRG1, MT1H, OLIG2, GLIPR1, KRAS,
GOLM1, CDH2, SLC3A1, NPR3, EZR, S100A10, NCAN, UBE2C, CSRP2, TATDN2, AMIGO2, CDC20, PLIN2, DNAJC6, SLC35F2, FERMT2, FLT3, AKAP12, PRPF4, NTRK2, GAL, PIP, UGT2B28, SFPQ, LMNB1,
SLC2A10, THBS2, CTPS1, ETNPPL, JRKL, MDFIC, GINS2, POU4F1, SLC38A1, CXCL14, TFF1, CNR1, SMAD2, BASP1, XPO7, TRIP13, PHLPP1, NID2, COL11A1, APOLD1, ANKRD28, PFKFB3, GJA1, PROM1, ENTPD4,
MAP7, AMACR, ARHGAP32, DCK, AREG, TRAPPC3, GINS1, ENPEP, RGS5, NETO2, PDGFA, SERHL2, CDC25A, TOX, HMGCS2, L1TD1, PLK1, SMURF2, HILPDA, TBC1D12, CDCA4, HNRNPAB, PTPRD, PLSCR1, PRKACB,
MAT2B, SPINK4, KLK6, LPAR1, PLSCR4, CEMIP2, CHST15, NMU, SWAP70, FABP7, TFPI2, MT1HL1, GPRC5A, CENPU, NUSAP1, COL4A1, TLE4, WIPF1, ADAM19, LIMS1, FXYD5, WWC1, RBM22, SALL1, LTF,
ANXA1, CNOT4, PDE4B, AK4, DNTT, RGS2, MICB, CX3CR1, CRIP1, DEFA5, LDHB, RAPGEF2, NFIB, MRPS30, SGK1, CSPG5, ZFP36L2, HS2ST1, PEA15, MT1F, DDX21, SERPINI1, DOCK4, FZD3, CXADR,
HMGB2, SLC39A14, EREG, TXNDC9, OXTR, TK1, DHTKD1, ADM, SDC1, ANP32E, LOXL2, POLE2, PLOD2, PRKD3, EIF5A, GLUD2, MYBL1, RAPGEF5, PCDH9, GPX1, KCNJ16, DNAJA3, FGF1, ALDH8A1, HMMR,
ELK3, DEFB1, BBOX1, SLC4A4, RRM2, GLUD1, TNFAIP6, DUT, SCGB2A2, MT1G, PLAAT3, PDGFC, ACTR2, DENND5A, PLPBP, GALNT7, MT1E, PGAM1, ITPKB, VCAM1, KRT18, ALOX5, ZHX2, SPCS3, IRAK3,
PLA2G2A, GRB10, RCN1, TSPAN5, SAMD4A, GATM, MRPS16, DACT1, FJX1, EFHD1, PXDN, SERPINE2, ZNF395, RAD51, PRKAG2, SLC25A15, CEP170, GREM1, XBP1, FST, CRLF3, SOD2

Down-regulated or lower (245):
ABCG1, ABHD4, ACKR1, ACOT13, ACP5, ACTA1, ADH1B, AGR2, AHCYL2, AIF1, AK1, AKAP9, AKR1B10, AKR1C1, AKR1C2, AKR1C3, ALDH1A2, ALDH3A2, ALOX15B, AOPEP, APOA4, APPL2, ARAP1, ARHGEF3, ASL,
ASNS, ATP1A1, ATP6V0D1, ATP7A, BCAS3, BCL3, BEX1, BEX3, BIRC7, BPIFA1, BUD31, CACNA2D2, CALCA, CASP2, CCL20, CCR2, CCR7, CD46, CD48, CD99, CDC25B, CDH11, CDH15, CEACAM6, CELF3,
CETN2, CFD, CHAC1, CHI3L1, CHRDL1, CKM, CLEC2B, CLEC7A, CLGN, CLN5, CLSTN3, CNPY3, COG7, COL21A1, COL4A5, COLEC12, CPA3, CPB1, CSF2RB, CST3, CSTA, CTNND1, CTSC, CTSH, CTSW,
CUL7, CYB5R1, CYBB, CYP11B2, CYP1B1, CYP4B1, DDR2, DES, DLK1, DSTN, E2F2, EGFL6, EGR1, ELAVL3, ENPP2, ENPP4, EPHX1, ESRP2, ETV5, FABP4, FBXL12, FGG, FIS1, FLNA, FOXA2,
FOXO4, G6PD, GAS2, GCNT3, GDE1, GIMAP4, GLG1, GOLGB1, GP1BB, GPC3, GPNMB, GRN, GZMA, HLA-DRA, HLA-DRB1, HSPG2, IFI44, IFI44L, IFI6, IQCC, ITGB7, ITM2A, ITPR3, JAG1, KDELR1,
KDM6A, KLHL41, KRT16, KYNU, LAMP3, LAPTM4B, LGALS3BP, LGALS8, LMNA, LPAR6, LTB, LY96, MAFB, MAGED1, MAGEH1, MAN2B1, MARCO, MB, MGP, MLPH, MORN1, MREG, MX2, MYBPC2, MYH2,
MYL10, MYL2, MYOG, NAPA, NELL2, NEO1, NEU1, NFATC3, NOTCH3, NPEPL1, NQO1, NR0B1, NRP1, NUTF2, NVL, PFDN4, PGC, PIAS3, PIGG, PIR, PLA1A, PLD3, PLEKHB1, PLOD1, PRELP,
PRSS21, PRSS8, PRX, PTPN13, PXN, PYCARD, RAB38, RAB9A, RAMP1, RANBP9, RBCK1, RBM47, RBP1, RBPJ, RELB, RGL2, RNASE1, RPRD2, RPS4Y1, RRBP1, SCGB1A1, SERPINA5, SERPINB3, SFRP4, SFTPA2,
SFTPD, SIDT2, SLC38A6, SLC75A1, SLN, SLPI, SMARCC2, SMYD3, SND1, SPOCK2, SQLE, SQSTM1, SRD5A1, SRPX, SRRM2, STAB1, STEAP3, STUB1, SULT1A1, TARP, TAX1BP3, TCAP, TCF15, TENT5A, TM7SF2,
TMEM164, TNFSF10, TNNC1, TNNC2, TNNI2, TNNT3, TP53I11, TP63, TRPV6, TSC2, TSPAN7, TSPAN8, TTN, UQCRFS1, VGF, VSIG4, WDR26, YIPF3, ZFP36, ZNF3
